Organism: Homo sapiens
Source: Harmonizome dataset CM4AI KOLF21J CRISPRi Gene Perturbation Atlas
Set type: gene perturbation
Association: gene-gene perturbation associations by differential expression of gene A following perturbation of gene B
Measurement: gene expression by RNA-seq

Increased expression (268):
PRCD SLC5A9 HRH1 MAGEA4 CXCR6 SEMA3G GABRR3 EMP1 COL9A2 TMPRSS5 PLIN4 PON1 CPLX4 CBY3 GDNF CD8B MYCT1 FLI1 OR2AG1 ZNF471 CPO GDPD3 EPHA5 KLHL10 UPK1B
MUC5B ZNF43 ZNF319 SSTR3 DIRAS2 GPR26 WDR97 VXN TRPV3 LOC124902694 HEATR9 DAPP1 CPLANE2 PCNX4 RSPH6A PLCXD3 DNAI7 TM4SF1 SLC4A9 HJV TBX15 MSANTD5 C8orf48 CA9 TMEM72
TMC3 HMX3 GYS2 AIPL1 CHRNB2 MYL5 MYL7 MYL6 OIT3 LOC105378220 SLC22A7 TEX53 SLC39A12 KCNIP2 LOC122526780 FABP12 TMT1B LATS1 SOWAHB S100A2 NPIPA8 OR5V1 CRYGN GRIN2C SPAG6
SPATA31C2 FAM107A PCDHGC3 HAL PLEK2 ALG10B PLB1 GJD3 PIWIL3 AANAT CNOT7 SDR16C5 GATA3 RPS27L SLC2A7 RSPH4A APOBEC3G RHCG CD300LF ENKUR PDCD6IP PTH1R CAPN3 TSPAN1 C1QTNF1
GPX5 GPX7 CSNK2A2IP LHCGR H1-6 ELF4 RASL10A ALPG ZNF492 LCLAT1 LIPH IZUMO3 OR2A25 OR2A1 PRB4 PRRT1 ESR1 SLAMF7 SH3TC2 BHLHA9 CXCL16 TMEM236 WNT11 PCDHB10 WDR38
SERPINA10 TOPAZ1 CCDC154 CCDC152 ZSCAN4 CD28 SMKR1 OR56A1 CLDN34 SRCAP TMEM31 GP1BA APOF SLC25A52 INSL3 MSMP NBPF9 NBPF20 MAGEA11 HS3ST6 DCAF12L2 PFN4 ALAS2 DQX1 SDS
NTN5 HTR1E CLEC4D IL36R CYS1 PTPN20 ZC3H11D CCDC27 FAM209B DRD5 MAP6 IL9R RIPPLY2 CTAGE9 HTR1B KRT222 LCN9 MAP3K19 ANKRD55 MKRN3 RBM20 ZC3H12D ZFP92 KANK4 NKPD1
AOC1 RPRD2 SLC52A1 GPRC5D BTG4 MMP13 ANGPTL3 TRAF3IP3 SHBG ADAM28 FCER1G OR14A2 PDK4 RNASE2 CCR10 NFE2 PITX2 PRDX6 ICAM5 LOXL4 ASCL5 NLRP1 MEIS2 SLX1B DCAF8L2
ABCA13 RNF222 ABCA12 TMIGD2 ADCY10 KCNA2 EPN3 AGBL4 PCDHAC2 ZNF311 MEIS1 SERPINB7 RASA4 MAPK11 ADIRF ENG PDP2 COPZ1 TLL1 CHCHD10 TSG101 RALYL MTCH1 INKA1 ARID5B
PLPPR4 PHF23 GNL3 TRIM5 ENC1 RALY EFCAB5 ZBTB42 XPC GSE1 PRR13 TNFAIP1 NDUFC1 NOD1 MTHFD2 C12orf56 AAMDC GRIK5 RPLP1 ATXN1 AKAP8L RXFP1 OST4 HPS1 RPS12
HSP90B1 COX6A1 RPL37A MEF2D MRTO4 SEH1L NAA35 ATP2A3 CR2 PLRG1 CRIM1 ECHDC2 U2AF1L4 SCARA3 NRBP1 FASN AIG1 CTSH

Decreased expression (86):
NPRL2, SPR, YAF2, ASXL3, AKR1E2, AVIL, DIS3L2, EXO5, FES, KCNE3, KCNH6, KIFC2, TRIM8, NAT1, TAFA4, PHLPP2, DCXR, CSP2, IKZF3, CFAP53, MMP28, NPIPA5, SLC49A3, SLC71A1, NOL3,
SERPINE1, MAP6D1, TRPA1, LEAP2, STX1A, HTRA3, PANX2, C19orf73, SLC5A2, MATCAP2, PROX1, DUSP19, CBX4, ZNF843, DAPL1, LHX8, SMAD2, LIF, DNAJB13, SPATA32, KPNA7, AOC3, MAP1A, ZFP41, NICN1,
SLITRK5, N4BP3, PRPF8, PRIMPOL, PITHD1, HIP1R, RNF168, ZNF599, MYOZ1, TAMALIN, PER2, GFM1, MAGEL2, ZNF526, DHX58, DYNC1I1, VGLL4, PNPLA2, UTP14A, CTSK, RGS2, ENO3, DEAF1, CUL9, PAMR1,
DDX27, NUP155, USP48, POLR3H, BICC1, SLC52A3, LRRC37A, RPRM, RNF185, EPS15, MOB1B

Gene list: LIN9
lin-9 DREAM MuvB core complex component. This gene encodes a tumor suppressor protein that inhibits DNA synthesis and oncogenic transformation through association with the retinoblastoma 1 protein. The encoded protein also interacts with a complex of other cell cycle regulators to repress cell cycle-dependent gene expression in non-dividing cells. Alternatively spliced transcript variants encoding multiple isoforms have been observed for this gene. [provided by RefSeq, Jul 2012] (NCBI Entrez Gene Database, 286826)
